# AE-80-WH32_1uM

Organism: Homo sapiens
Source: Harmonizome dataset NIBR DRUG-seq U2OS MoA Box Gene Expression Profiles
Set type: drug perturbation
Association: gene-drug perturbation associations by differential expression of gene following drug perturbation
Measurement: gene expression by RNA-seq

Dose=1uM (Novartis)

Increased expression (2):
RHOG OVGP1

Decreased expression (1):
ORC4
